Sinomenine_NCI-H596
Homo sapiens, Harmonizome dataset Tahoe Therapeutics Tahoe 100M Perturbation Atlas

Sinomenine perturbation in NCI-H596 cell line (Tahoe Therapeutics)

Set type: drug perturbation
Association: gene-drug perturbation associations by differential expression of gene following drug perturbation
Measurement: gene expression by RNA-seq

Increased expression (100):
- SPTBN1 (spectrin beta, non-erythrocytic 1)
- FTL (ferritin light chain)
- HSP90AB1 (heat shock protein 90 alpha family class B member 1)
- FBF1 (Fas binding factor 1)
- ZFAND3 (zinc finger AN1-type containing 3)
- HSP90AA1 (heat shock protein 90 alpha family class A member 1)
- UACA (uveal autoantigen with coiled-coil domains and ankyrin repeats)
- GLG1 (golgi glycoprotein 1)
- APLP2 (amyloid beta precursor like protein 2)
- EFNA5 (ephrin A5)
- DENND1A (DENN domain containing 1A)
- MED13L (mediator complex subunit 13L)
- RPS12 (ribosomal protein S12)
- DYRK1A (dual specificity tyrosine phosphorylation regulated kinase 1A)
- NAMPT (nicotinamide phosphoribosyltransferase)
- ELL2 (elongation factor for RNA polymerase II 2)
- IGFBP3 (insulin like growth factor binding protein 3)
- FAT1 (FAT atypical cadherin 1)
- RPS3 (ribosomal protein S3)
- TPM4 (tropomyosin 4)
- HLA-B (major histocompatibility complex, class I, B)
- IGF2 (insulin like growth factor 2)
- MT2A (metallothionein 2A)
- DSCAM (DS cell adhesion molecule)
- ARID4B (AT-rich interaction domain 4B)
- ARHGAP32 (Rho GTPase activating protein 32)
- FTH1 (ferritin heavy chain 1)
- PRRC2C (proline rich coiled-coil 2C)
- PTPRK (protein tyrosine phosphatase receptor type K)
- MAML2 (mastermind like transcriptional coactivator 2)
- OGA (O-GlcNAcase)
- LMO7 (LIM domain 7)
- RICTOR (RPTOR independent companion of MTOR complex 2)
- GPBP1 (GC-rich promoter binding protein 1)
- DIAPH1 (diaphanous related formin 1)
- GOLGA4 (golgin A4)
- ERRFI1 (ERBB receptor feedback inhibitor 1)
- RPL37A (ribosomal protein L37a)
- ZNF292 (zinc finger protein 292)
- RASSF8 (Ras association domain family member 8)
- NFAT5 (nuclear factor of activated T cells 5)
- LCOR (ligand dependent nuclear receptor corepressor)
- DST (dystonin)
- SFTPA2 (surfactant protein A2)
- PTPN12 (protein tyrosine phosphatase non-receptor type 12)
- RPL26 (ribosomal protein L26)
- USP34 (ubiquitin specific peptidase 34)
- KANSL1 (KAT8 regulatory NSL complex subunit 1)
- ANKHD1 (ankyrin repeat and KH domain containing 1)
- SMAD3 (SMAD family member 3)
- NAP1L1 (nucleosome assembly protein 1 like 1)
- EIF1 (eukaryotic translation initiation factor 1)
- NR3C1 (nuclear receptor subfamily 3 group C member 1)
- SAMD4A (sterile alpha motif domain containing 4A)
- OSMR (oncostatin M receptor)
- PLOD2 (procollagen-lysine,2-oxoglutarate 5-dioxygenase 2)
- DOCK5 (dedicator of cytokinesis 5)
- THSD4 (thrombospondin type 1 domain containing 4)
- P4HA1 (prolyl 4-hydroxylase subunit alpha 1)
- PGK1 (phosphoglycerate kinase 1)
- HSP90B1 (heat shock protein 90 beta family member 1)
- SPAG9 (sperm associated antigen 9)
- WWTR1 (WW domain containing transcription regulator 1)
- RPL37 (ribosomal protein L37)
- SPRED2 (sprouty related EVH1 domain containing 2)
- EPS8 (EGFR pathway substrate 8, signaling adaptor)
- ROBO2 (roundabout guidance receptor 2)
- RPS6 (ribosomal protein S6)
- SCD (stearoyl-CoA desaturase)
- LRBA (LPS responsive beige-like anchor protein)
- TMEM165 (transmembrane protein 165)
- ITGA2 (integrin subunit alpha 2)
- EZR (ezrin)
- IMMP2L (inner mitochondrial membrane peptidase subunit 2)
- PABPC1 (poly(A) binding protein cytoplasmic 1)
- P3H2 (prolyl 3-hydroxylase 2)
- STK24 (serine/threonine kinase 24)
- PPFIA1 (PPFI scaffold protein A1)
- CNOT2 (CCR4-NOT transcription complex subunit 2)
- SBF2 (SET binding factor 2)
- LPP (LIM domain containing preferred translocation partner in lipoma)
- DOCK4 (dedicator of cytokinesis 4)
- PAN3 (poly(A) specific ribonuclease subunit PAN3)
- MYO6 (myosin VI)
- AHNAK (AHNAK nucleoprotein)
- LIMS1 (LIM zinc finger domain containing 1)
- TM4SF1 (transmembrane 4 L six family member 1)
- BACE2 (beta-secretase 2)
- SERPINE1 (serpin family E member 1)
- FLNB (filamin B)
- DLG1 (discs large MAGUK scaffold protein 1)
- RPL23 (ribosomal protein L23)
- RPS8 (ribosomal protein S8)
- ASPH (aspartate beta-hydroxylase)
- CBFA2T2 (CBFA2/RUNX1 partner transcriptional co-repressor 2)
- KTN1 (kinectin 1)
- ASH1L (ASH1 like histone lysine methyltransferase)
- TMSB10 (thymosin beta 10)
- ENO1 (enolase 1)
- TOP1 (DNA topoisomerase I)

Decreased expression (100):
VIM, MDGA2, TRIO, MMP1, JMJD1C, AKAP12, CLTC, KMT2C, NF1, INHBA, GPHN, MYO10, PTMA, DCBLD2, AGAP1, MAGI2, NALF1, MMAB, BPTF, LAMB3, CD55, HMGA2, MYCBP2, SLTM, NDRG1,
ARIH1, COL6A3, MYO1E, AKAP13, CXCL8, PDE3A, RABGEF1, TGFBI, P4HB, ADGRB3, ZSWIM6, ATXN1, PDE10A, TPT1, MAML3, PRELID2, HERC4, WSB1, RAB7A, RPL19, HNRNPC, ANKRD12, KCNQ5, EGFR, HELZ,
FN1, PTK2, GBE1, ARID2, ADAMTS6, ERO1A, NKD1, MRPS6, ATP2B1, JARID2, ZBTB20, HIVEP2, PIBF1, PDLIM5, COL6A1, HSPA5, FAM13A, GPC6, MACF1, IGF2BP2, EXT1, RNF213, WDFY3, ESYT2, BIRC6,
CUX1, PDE4D, RPLP1, SEC31A, LDHA, SIPA1L3, CDH13, LAMA4, CD44, REV3L, FNIP1, UBE2E2, CAVIN1, TNKS, NRXN3, RBPJ, GOLGB1, MAP4K4, ANTXR2, SETD5, SMC5, PSD3, RPS27A, RPS19, RPL11
